Differences Yolk Sac Zfp36L3 GSE66138 1
Mus musculus, Enrichr library RNAseq Automatic GEO Signatures Mouse

Study: GSE66138
Set type: genes differentially expressed between conditions of a GEO RNA-seq study

Up-regulated or higher (250):
4833439L19Rik Aass Abhd3 Abl2 Ackr4 Aco2 Acp5 Acvr2b Adam9 Adcy9 Adgrb1 Adm Adnp Aff4 Akap11 Angpt2 Antxr2 Aplp1 Arhgef7 Asb1 Atf6 Atp13a3 Atp6v0a2 Atp6v1a Atp6v1c1
AU040320 B3galt5 B3gnt2 Bcas1 Bcor C2cd2l Ccdc47 Cdc50b Cep104 Cep290 Cers2 Chmp7 Chsy3 Chuk Ciroz Clca4a Clcn3 Clcn6 Crygn Ct55 Cyp24a1 Dcun1d4 Dgkd Diaph1 Dnaaf9
Dnajb11 Dnajc16 Dnajc6 Dock1 Dock7 Dpf3 Eaf1 Edem3 Eef1e1 Eif2ak3 Elmo2 Enc1 Eps8 Ern1 Esm1 F2rl1 Fa2h Fam20b Fam3c Fbxl21 Fbxw11 Flnb Fndc3a Fxr2 Galc
Galnt11 Galnt3 Galnt4 Galnt7 Gcnt2 Rgs16 Gdi1 Glp1r Gm12928 Gm2223 Gm2541 Gm9195 Gnptab Golga3 Golga4 Golm1 Gosr1 Gpam Gramd1b Gramd4 Gse1 Gys1 Gys2 H1f3 H2ac18
H2ac19 Heph Herc3 Hmgxb3 Hsd17b12 Icam1 Igsf23 Inhba Inpp5f Ints1 Iqgap1 Itfg1 Itgav Itpripl2 Jmjd1c Kcnh2 Elk1 Kctd9 Kdm4a Kif13b Kif16b Kif3b Kifc3 Klhl2 Kpna1
Lcor Ldlr Lgalsl Lin7c Lman1 Lmbrd2 Lrp12 Lrp5 Man1a Map2k1 Map4k4 Map7 Mapk6 Mbtps1 Mcfd2 Metap1 Mia2 Minpp1 Mrip-ps Mtmr10 Mttp Myrip Nbr1 Neu1 Nomo1
Nuak2 Oat P2rx6 Patj Pdpk1 Pip5k1b Pira2-ps2 Pkn1 Plk3 Pmpca Pomgnt2 Ppp5c Pptc7 Prex1 Ptpn3 Pxylp1 Rab11b-ps2 Rad21 Rai14 Rap1gap2 Rbm18 Rmdn3 Rps6ka5 Rtl8b Sec23a
Sec23b Sel1l Sema4g Senp5 Serpine1 Sipa1l2 Slc12a7 Slc13a4 Slc16a6 Slc25a17 Slc25a22 Slc25a30 Slc35b1 Slc35h1 Slc39a4 Slc39a9 Slc44a4 Slc4a2 Smpd1 Sntb1 Snx29 Sorbs1 Sorl1 Sos2 Spag9
Spata13 Spg7 Spon2 Stim1 Ston2 Stx7 Suco Sun1 Supt6 Susd2 Tbc1d1 Tbc1d13 Tbcd Tgoln1 Tm2d1 Tmc7 Tmem170 Tmem248 Tmem38b Tmem68 Tmem87b Tmtc3 Tnfaip3 Tnfrsf26 Trappc10
Trappc11 Trappc9 Ttc13 Ttc7b Ttr Ttyh2 Txnrd1 Ube3c Uggt1 Unc13b Unc5b Unc5cl Uso1 Vil1 Vmn2r96 Vps39 Vwa8 Wdfy2 Wsb2 Wwc2 Xlr Yipf6 Zfand2a Zfp36l2 Zfp407

Down-regulated or lower (250):
Rpl17, Mterf3, Zfp36l3, Sub1, Trpc5os, Kxd1, Gm9843, Cpa3, Eif5b, RP24-560O24.2, Dpy30, Pigh, Rpl31-ps8, Prodh, Rpl5, Ptges3, Tpsb2, Rpl37, Tgfbr3, Rpl27-ps3, Pfdn6, Rpl26, Rpl35, Cavin2, Zfp386,
Ube2e3, Trim12a, Wfdc1, Lvrn, Rps15, Cxcr5, Mtres1, Ifitm3, Mrpl55, Aldoc, Tomm7, Htra2, Oxld1, Fuom, Psmb10, Bbip1, Ifitm1, Srrd, Ahr, Uqcrh, Naa20, Fbxw15, Map1lc3a, Rsrp1, Vps72,
Mtx2, H3f3a, Slc30a2, Pop4, Psme1, Gm7536, Ube2l6, Clec2d, Cmss1, Rpl21, BC021614, Rps27, Immp1l, Rpl30, Pepf, Ccdc34, Lsm10, Hoxb5, Cebpb, Trip6, Rpl9-ps7, Trim12c, Chrm3, Bacc1, Zfp874b,
Slc6a15, AA414768, Gpatch4, Hpf1, Rps6, Rpl37a, RP23-41B18.5, Gtf2a2, Polr3k, Rps5, Tent5c, S100a13, Nudt4, Cfdp1, Mt1, 2810408A11Rik, Hba-a2, Zfp422, Rpl28-ps1, Pfdn2, Zbtb12, Rnf227, Camk1, Hnrnpa0, Rpl15-ps3,
Pycard, Tmem171, Gm4631, Ccdc28b, Zfp947, Eif4ebp3, Plscr2, Hyi, Sumo2, Bdh2, Eny2, Rps28, Bik, Ankdd1b, Rplp1, Mt2, Ccdc112, Rpl23a, Pbdc1, Rpl18a, Magoh, Pdzk1ip1, Tspan33, Cmc4, Rpia,
Rpl14, Rpl31, Nanos1, Rps16-ps2, Smarca5, Rps4x, Tpt1, Gm19065, Gm4332, Pik3ip1, Gm6158, Rpl10-ps3, Rmnd1, Rps15a, Rps11, Rnf166, Polr1h, Riiad1, Gpc6, Pclo, Rpl35rt, Rps18, Rps25, Foxp1, Rpl36a,
Ndufa5, Ndufa3, Rp9, Tnnt2, Irak1bp1, Gm12338, Rps29, Rpl23, Rpl38, Elk4, Atp5me, Mnmip1, Polr2h, Pfdn5, Trim34a, Pdcd2, Smim10l1, Rpl24, Tmem88, St3gal5, Anp32b, Saa3, Dnah8, Mindy4, Ssb,
1110038F14Rik, Arxes2, Entpd4b, 2810025M15Rik, Cd247, Dync2li1, Slc2a12, Rab12, Ogfrl1, Rpl35a, Anp32a, Rps13, Rpl37rt, Siva1, Zmat2, Lsm3, Npm3, Col13a1, Rps20, Tcf21, Slc17a2, Rpl36a-ps2, Erg28, Rps16, Rps17,
Gm8186, Trappc1, Sftpd, Rps24, Itga2b, Ovca2, Rpl29, Steap1, Pin4, Gm10401, Ifitm2, Gng5, Hba-a1, Apoc4, Rpl39, Slc51a, Gm10277, Zfp825, Slc4a1, Upf3b, Gm14593, Apoc1, Elob, Rtkn, Rps27a,
Apoe, Cox20, Rpl34, Tzmp1, Mrps30, Rpl36, S100a11, Rpl28, Cebpzos, Cisd3, Ly6e, Mtrnr2l7, Fst, Npy1r, Ddi2, Nr1i2, Gm13092, Pqbp1, Tmsb4x, Gm14434, Rnaset2a, Eif3f, Rps19, Snrpd2, Polr1g
